Gene list: Irinotecan (hydrochloride)_NCI-H23
Species: Homo sapiens
Database: Harmonizome dataset Tahoe Therapeutics Tahoe 100M Perturbation Atlas
Description: Irinotecan (hydrochloride) perturbation in NCI-H23 cell line (Tahoe Therapeutics)
Set type: drug perturbation
Association: gene-drug perturbation associations by differential expression of gene following drug perturbation
Measurement: gene expression by RNA-seq

Increased expression (100):
- EEF1A1 (eukaryotic translation elongation factor 1 alpha 1)
- SRRM2 (serine/arginine repetitive matrix 2)
- PLEC (plectin)
- KRT18 (keratin 18)
- NACA (nascent polypeptide associated complex subunit alpha)
- HSPA8 (heat shock protein family A (Hsp70) member 8)
- MYH9 (myosin heavy chain 9)
- TPM3 (tropomyosin 3)
- EIF1 (eukaryotic translation initiation factor 1)
- EEF2 (eukaryotic translation elongation factor 2)
- ADAR (adenosine deaminase RNA specific)
- RBM33 (RNA binding motif protein 33)
- CAMTA1 (calmodulin binding transcription activator 1)
- UBR4 (ubiquitin protein ligase E3 component n-recognin 4)
- ANKRD11 (ankyrin repeat domain 11)
- SNRNP200 (small nuclear ribonucleoprotein U5 subunit 200)
- NCAPD2 (non-SMC condensin I complex subunit D2)
- PPP6R3 (protein phosphatase 6 regulatory subunit 3)
- OGA (O-GlcNAcase)
- PFKP (phosphofructokinase, platelet)
- CEP250 (centrosomal protein 250)
- TPI1 (triosephosphate isomerase 1)
- RPL11 (ribosomal protein L11)
- KMT2D (lysine methyltransferase 2D)
- SMAD3 (SMAD family member 3)
- NUMA1 (nuclear mitotic apparatus protein 1)
- POLR2A (RNA polymerase II subunit A)
- SND1 (staphylococcal nuclease and tudor domain containing 1)
- SAMD4A (sterile alpha motif domain containing 4A)
- BBX (BBX high mobility group box domain containing)
- PRRC2A (proline rich coiled-coil 2A)
- ZNF638 (zinc finger protein 638)
- RPL13A (ribosomal protein L13a)
- ANKRD36 (ankyrin repeat domain 36)
- IQGAP3 (IQ motif containing GTPase activating protein 3)
- EIF4B (eukaryotic translation initiation factor 4B)
- AGAP1 (ArfGAP with GTPase domain, ankyrin repeat and PH domain 1)
- HLA-B (major histocompatibility complex, class I, B)
- COPA (coat protein complex I subunit alpha)
- RPL37A (ribosomal protein L37a)
- KCNMA1 (potassium calcium-activated channel subfamily M alpha 1)
- RAD51B (RAD51 paralog B)
- GFPT1 (glutamine--fructose-6-phosphate transaminase 1)
- KDM4B (lysine demethylase 4B)
- SHC1 (SHC adaptor protein 1)
- LUC7L3 (LUC7 like 3 pre-mRNA splicing factor)
- CTTN (cortactin)
- ZCCHC7 (zinc finger CCHC-type containing 7)
- FAM168A (family with sequence similarity 168 member A)
- PTK2 (protein tyrosine kinase 2)
- AKAP9 (A-kinase anchoring protein 9)
- HIVEP2 (HIVEP zinc finger 2)
- DIDO1 (death inducer-obliterator 1)
- DCAF8 (DDB1 and CUL4 associated factor 8)
- WNK1 (WNK lysine deficient protein kinase 1)
- PER1 (period circadian regulator 1)
- NCOR2 (nuclear receptor corepressor 2)
- EIF4H (eukaryotic translation initiation factor 4H)
- SHANK2 (SH3 and multiple ankyrin repeat domains 2)
- SHB (SH2 domain containing adaptor protein B)
- HNRNPA1 (heterogeneous nuclear ribonucleoprotein A1)
- SETD5 (SET domain containing 5)
- RPL26 (ribosomal protein L26)
- RPS12 (ribosomal protein S12)
- CMIP (c-Maf inducing protein)
- RPL3 (ribosomal protein L3)
- GOLGA4 (golgin A4)
- ZFAND3 (zinc finger AN1-type containing 3)
- UBE2H (ubiquitin conjugating enzyme E2 H)
- LOC112694756 (uncharaterized LOC112694756)
- ZBTB25 (zinc finger and BTB domain containing 25)
- LRRFIP1 (LRR binding FLII interacting protein 1)
- RPL37 (ribosomal protein L37)
- AGRN (agrin)
- MKI67 (marker of proliferation Ki-67)
- COPG1 (coat protein complex I subunit gamma 1)
- ESYT2 (extended synaptotagmin 2)
- PNN (pinin, desmosome associated protein)
- RPRD2 (regulation of nuclear pre-mRNA domain containing 2)
- TRIO (trio Rho guanine nucleotide exchange factor)
- RPS6 (ribosomal protein S6)
- GSE1 (Gse1 coiled-coil protein)
- ERC1 (ELKS/RAB6-interacting/CAST family member 1)
- PRKCE (protein kinase C epsilon)
- PFKFB3 (6-phosphofructo-2-kinase/fructose-2,6-biphosphatase 3)
- HSPA9 (heat shock protein family A (Hsp70) member 9)
- EXOC6B (exocyst complex component 6B)
- MEF2D (myocyte enhancer factor 2D)
- C6orf62 (chromosome 6 open reading frame 62)
- NUDCD3 (NudC domain containing 3)
- RPL4 (ribosomal protein L4)
- HNRNPA2B1 (heterogeneous nuclear ribonucleoprotein A2/B1)
- BRD2 (bromodomain containing 2)
- FLNA (filamin A)
- ASXL2 (ASXL transcriptional regulator 2)
- RPL19 (ribosomal protein L19)
- RNF216 (ring finger protein 216)
- MPRIP (myosin phosphatase Rho interacting protein)
- BRD4 (bromodomain containing 4)
- MIDEAS (mitotic deacetylase associated SANT domain protein)

Decreased expression (100):
AKAP12, TFPI2, VIM, TXNRD1, HSP90AB1, GAPDH, HSPA5, UBC, ITGB1, OSMR, SEMA3C, CALM2, HSP90AA1, TMSB10, EML4, SMURF2, PHLDA1, ENO1, RPS27A, CDK17, VCL, PHLDB2, KPNA4, TFPI, POTEF,
PTGES3, STC1, THSD4, SLC4A7, RIMS2, TM4SF1, LRPPRC, NIPBL, HERC4, NCOA7, XRCC5, AHNAK, ELL2, CSNK1A1, CCT4, CCND1, SCD, STAT1, PNPT1, MORF4L2, GNAS, IPO7, ARL6IP1, KLF6, TRIP12,
SRGAP1, KTN1, PDE4D, USP34, FBXO11, NFE2L2, PDE10A, PLSCR1, HMGA2, DDX5, VMP1, CLDN1, MYPN, HNRNPC, RASAL2, CRK, DNAH14, CAPZA1, TANC2, TWF1, ACTR2, ZFP36L1, MCL1, GNB1, MAP3K20,
IER3, IMMP2L, IGF1R, FNDC3A, IL6ST, ATP2B1, BICD1, PNRC1, VDAC1, CD44, SETX, CCT8, ATAD2, CCND2, ACTR3, BRAF, ARID4B, ZNF217, WWTR1, ANXA2, CCDC47, KLF7, FTH1, PITPNC1, VAPA
